Organism: Homo sapiens
Source: Harmonizome dataset LINCS L1000 CMAP CRISPR Knockout Consensus Signatures
Set type: gene perturbation
Association: gene-gene associations by differential expression of gene A following perturbation of gene B
Measurement: gene expression by L1000 assay

Increased expression (250):
LYZ, TXNDC9, OLFM4, KIF20A, HAT1, PLA2G2A, LUM, CXCL9, NNMT, ANPEP, FBLN1, CCNB1, CCNB2, GAS1, PLN, JCHAIN, LSM5, TMT1A, C1R, SFRP1, C1QB, MGP, RTN1, FANCI, MCM6,
BCAP31, DLGAP5, NR2F1, ASPN, GNA11, SLC24A3, IGF1, AKR1C3, CD320, PBK, ELN, PCNA, CFB, FGFR3, CCL19, ID1, NDC80, ITGA6, ZNF423, A2M, TECR, SRGN, CHRDL1, ALOX5, CFH,
DCXR, PCP4, CSGALNACT1, PRC1, SLC6A8, FHL1, SCD, MT1M, AKR1C2, HADHA, IDH2, MAD2L1, CCP110, OIP5, HLA-DPA1, SLC37A4, CETN2, PKIA, PLK1, ATP6V0E2, C7, ALDH1A1, HMGB1, GNG11, SKP2,
RFC5, ASPM, NFIB, SDC2, SMC2, DES, PRKACB, AKR1C1, KLRB1, BGN, FBXO21, KIF14, CROCCP2, SPC25, MTHFD1, SEPTIN10, RNF130, HGSNAT, NPM3, MAGED1, CKAP2, C1QA, NBL1, IRAK1, ELOVL6,
SEMA3C, SERPINF1, LEPR, MFAP4, KIF11, CPA3, KANK2, FBLN5, RARRES1, ADAMDEC1, MMP7, FOXM1, TMSB15A, H2AX, LGR5, POGLUT2, MMP2, NUSAP1, NEK2, PLTP, HAUS7, MAN1C1, HELLS, PRIM1, CRIP2,
MCM5, HMGB3, SLC19A1, NSDHL, TRIP13, TNS1, CCL2, COQ2, COL3A1, CRTC3, SMC1A, CENPF, SORL1, KIF18B, DIXDC1, CDKN2C, FBXO5, DHFR, MCM7, IL7R, ATAD2, FEN1, PDE3B, GABRE, CEP57,
GGH, PLBD1, TGM2, RPA3, PRDX2, CPS1, SLIT2, GZMK, NMU, HOXA10, CSF2RB, ACD, SYNM, PAFAH1B1, INPP5A, KIF15, MCM2, TGFB1I1, CILP, VCAM1, APPBP2, MYO5C, AGL, USP1, C3,
FABP1, PXMP2, GET1, GOLGA8A, KCND3, KRT20, NELL2, TSPYL5, VBP1, SPARC, LPAR6, HACL2, NCAPH, GPAA1, ADGRA3, SUB1, WFS1, TNFAIP8, HMMR, PMM2, KIF4A, LGR4, AOC3, FASN, NR2F2,
PIMREG, RAD51AP1, CAMKK2, MCM3, CYP1B1, SORBS1, PAXIP1, SEC63, NEFH, LOC283683, C1S, ZBTB16, PDGFRL, DCN, GTSE1, NSMCE4A, ADARB1, MYH11, AKAP7, CCR2, PSD3, TGOLN2, TMEM106C, NCAPG2, GATA2,
COL6A2, C6, SYNE2, SNRNP200, KIF23, SLC29A1, CD163, AURKB, SLC25A1, TYROBP, AGPAT5, MFAP5, DDHD2, COL14A1, LMOD1, ISLR, AKR7A2, GPX2, SLC46A3, ITGAE, SCRG1, EFR3A, UBR7, CD302, CNNM3

Decreased expression (250):
ADM SCGB2A2 ATF3 BAMBI IFI27 SCGB2A1 GADD45A AREG SERPINB2 DUSP5 IER5 SCGB1D2 PMAIP1 DDIT3 EGR1 PPP1R15A DKK1 KLF6 CDKN1A PHLDA2 RAB11FIP1 IL1RN TUBB2A H2BC5 CST1
S100A10 NPIPB3 KLF4 RAB25 PHLDA1 H2AC6 SLC2A3 H1-2 VEGFA RBM47 GUSBP3 SAT1 ISG20 PALLD SERPINB1 BEX1 PELI1 TUBB2B NVL AHNAK RRAGD ECM1 NFIL3 BCL2A1 MAFF
RAB9A CXCL3 RCAN1 BIK MVP RHOC INHBB SCEL GRB7 CD55 DSP CLDN7 SQSTM1 FEM1C PAPSS2 COG7 CRK ATG3 TP53I3 TARBP1 NCF2 CRABP2 STC2 GJA1 SSR3
CXCL8 CEACAM1 CLDN8 CLDND1 ZMAT3 EZR EIF1AY MCL1 GEM SLC1A1 SWAP70 ANXA2P2 PIEZO2 HSPB1 GPRC5A S100A7 S100A14 DMTF1 CSNK1A1 TNFRSF12A LIF MAP1LC3B ARHGEF2 CRCT1 EMP1
HMOX1 ZNF165 TIPARP FOSL1 SAV1 HSPB8 JMJD6 TNIP1 SERPINA5 ZFP36 SMAD3 CEACAM6 TPM4 SERTAD2 MLPH OPN3 SYT1 SLC15A2 HAL TSC22D2 REL JUNB DNAJB1 RIOK3 CCDC88A
PRSS23 IVNS1ABP BECN1 ATF4 DNAJB9 RIPK2 PODXL AIM2 F2RL1 CMAHP MYRF GTF2H2B RAB8B CDH1 EGR3 RASGRP3 HILPDA CTH ZNF23 MYOF CA12 ELL2 DAAM1 EDN1 ZNF281
ENPP2 HSP90B2P ABCG2 LCP1 LYN RHCG SPRR3 AOC1 DDX3Y HSPA6 TNFSF4 RIT1 ZNF83 E2F2 IFI6 ATXN3 EREG MAP4K4 TSPAN3 STX12 CLDN4 HSPA2 STX3 JUN RGCC
SIRT3 KRT19 MIR22HG RASSF2 OLFML2A ANGPT2 NR4A2 TRIB2 ARHGAP12 FOSL2 SH3TC1 AKIRIN1 EMX2 TICAM1 CORO1C NAMPT KDM5D BCL10 RRAS2 CNOT4 SELL TAOK3 WDR26 WEE1 ASXL2
GMFB WSB1 SH2D3A GPI ANXA6 SH3BGR EAF2 BLVRB NDRG1 DNAJB2 BEX4 PNP RALA STX18 UBE2L6 RAP1B AHCYL1 SCPEP1 CBX4 GLRX TSC22D3 MSX1 OGA CCNA2 MYO6
YWHAE SLC16A4 USP9Y UBASH3A XBP1 SNAPC3 EYA2 ABHD4 CAST KDM5A USP6NL AFF4 IGF2BP2 FHL2 POPDC3 SULT1C2 YRDC ISG15 LRRC37A3 RHOB GPR37 POLR3G LAMC2 PGGHG CXCL2

Gene set: SPEG
SPEG complex locus. This gene encodes a protein with similarity to members of the myosin light chain kinase family. This protein family is required for myocyte cytoskeletal development. Studies in mouse have determined that a lack of this protein affected myocardial development. Multiple alternatively spliced transcript variants have been reported for this gene, but the full-length nature of only two variants that encode different protein isoforms has been defined. [provided by RefSeq, Mar 2010] (NCBI Entrez Gene Database, 10290)
Link: https://ncbi.nlm.nih.gov/gene/10290
